Gene set: LJP005 BT20 24H-PLX-4720-10
Species: Homo sapiens
Database: Enrichr library LINCS L1000 Chem Pert
Set type: genes differentially expressed after treatment with a drug or compound
Resource: https://clue.io/

Up-regulated or higher (16):
- AARS1 (alanyl-tRNA synthetase 1)
- ALOX5 (arachidonate 5-lipoxygenase)
- AREG (amphiregulin)
- ASNS (asparagine synthetase (glutamine-hydrolyzing))
- DDIT4 (DNA damage inducible transcript 4)
- ENPP2 (ectonucleotide pyrophosphatase/phosphodiesterase 2)
- GARS1 (glycyl-tRNA synthetase 1)
- IGFBP2 (insulin like growth factor binding protein 2)
- MGP (matrix Gla protein)
- MLF1 (myeloid leukemia factor 1)
- MYC (MYC proto-oncogene, bHLH transcription factor)
- PSAT1 (phosphoserine aminotransferase 1)
- RGS5 (regulator of G protein signaling 5)
- SH3YL1 (SH3 and SYLF domain containing 1)
- SHMT2 (serine hydroxymethyltransferase 2)
- SPINK1 (serine peptidase inhibitor Kazal type 1)

Down-regulated or lower (34):
- CADM1 (cell adhesion molecule 1)
- LGALS1 (galectin 1)
- DSP (desmoplakin)
- NEFH (neurofilament heavy chain)
- MCL1 (MCL1 apoptosis regulator, BCL2 family member)
- GABRP (gamma-aminobutyric acid type A receptor subunit pi)
- CDH3 (cadherin 3)
- ANXA2P2 (annexin A2 pseudogene 2)
- FLNA (filamin A)
- DPP4 (dipeptidyl peptidase 4)
- TYMP (thymidine phosphorylase)
- KRT10 (keratin 10)
- SERPINB5 (serpin family B member 5)
- KRT5 (keratin 5)
- IFI27 (interferon alpha inducible protein 27)
- KIF20A (kinesin family member 20A)
- CST1 (cystatin SN)
- SFN (stratifin)
- LIPG (lipase G, endothelial type)
- ID1 (inhibitor of DNA binding 1)
- ANXA2 (annexin A2)
- CSRP2 (cysteine and glycine rich protein 2)
- S100A10 (S100 calcium binding protein A10)
- MET (MET proto-oncogene, receptor tyrosine kinase)
- TPSAB1 (tryptase alpha/beta 1)
- KRT15 (keratin 15)
- MYL9 (myosin light chain 9)
- CAST (calpastatin)
- JUN (Jun proto-oncogene, AP-1 transcription factor subunit)
- HMGCS1 (3-hydroxy-3-methylglutaryl-CoA synthase 1)
- CAVIN1 (caveolae associated protein 1)
- KRT4 (keratin 4)
- TPSB2 (tryptase beta 2)
- PDLIM1 (PDZ and LIM domain 1)
